Set: CRCGN015_HEPG2_48H:M22
Species: Homo sapiens
Database: Harmonizome dataset Carcinogenome Chemical Perturbation Carcinogenicity Signatures
Description: 4-nitropyrene 101.93 um perturbation at 48 h in HEPG2 (Carcinogenome)
Set type: small molecule perturbation
Association: gene-small molecule perturbation associations by differential expression of gene following small molecule perturbation
Measurement: gene expression by L1000 assay

Increased expression (449):
CDPF1, ABHD4, INPP1, RALGDS, BLCAP, MICALL1, P4HA2, LRP10, TIGAR, CPSF4, PHLDA3, DNAJB2, ABCB6, SESN1, TUBB6, DDB2, GPC1, ZNF79, FDXR, LOXL1, MAPK13, GALNS, BTG2, TBC1D2, THSD1,
CDIP1, FOSL1, CCDC92, DHRS7, LOC122526780, ZMAT3, SCPEP1, GLTP, NSUN3, HOXA1, DUSP14, MAPKBP1, IL4R, XPC, FASN, ADGRG1, CXCL13, ZNF211, PMAIP1, EPHA2, TXLNA, ADRB2, CEL, MKNK2, GSDME,
FAM131A, PPME1, STAT1, GABARAPL1, CSRNP2, UFM1, TMBIM1, CCDC90B, CBR3, SERPINE1, EDN2, CCL18, TRAFD1, PSMB5, BASP1, HEBP1, HOXA10, ALDH7A1, MICALL2, TMEM59, SDC4, HSPB1, MMP9, TOR1B, EPS8L2,
TERF2IP, RNF25, PSTPIP2, SURF2, COL7A1, TBK1, STARD5, MAP7D1, TIMM22, ERCC3, SIRT7, STEAP3, CALCOCO1, SPSB1, CHIC2, ANKRA2, TWF2, PLK3, TRIAP1, ZNF23, TMEM40, H2AB2, GRN, PPP1R13L, MDM2,
RABGGTA, CLCA2, PRKCD, TOB1, KDSR, GBP2, KHNYN, ANXA8L1, LAMB3, MAN1B1, GSAP, HSPA4L, CXCL9, EGR1, SLAMF8, GPR87, CBX6, PAOX, DOK7, APOBEC3C, KRT17, PARP12, KRI1, EHBP1L1, PITPNM1,
SLC25A22, ZNF692, RFNG, REXO2, AMPD2, PAGE4, STOM, ULK1, ABCC10, ZNF557, RIC8A, SP140L, NMRK1, TOR1A, SLC31A2, DNASE1L1, UBE2Q1, CROT, PLTP, SLC75A1, USP33, PERP, PI4K2A, SEC14L2, TSPYL2,
CD82, DGKA, S100A11, HTATIP2, TKTL1, PHF1, ULBP2, TUT7, GTF2B, CDKN2D, RNPEP, FHIP2B, DLGAP3, INPPL1, TGFB1I1, IER3, LITAF, TNFRSF10B, NAB2, BDH1, GCC1, ATP6AP2, SLC49A3, PDLIM7, CD9,
FICD, DERL2, COL17A1, ITGAV, SLC9A1, KDM7A, SLFN12, SLC48A1, ARPC1B, IPO13, FAM234B, GABRE, IGF2R, PLSCR3, TVP23B, CCDC86, POMZP3, ASB6, ZBTB43, ARAP2, PTK7, FAM50B, SFTPA2, COL4A5, TDP2,
MBD1, SLC25A28, ZC3H12A, JMJD7, CD52, SAA2, TRIP6, USB1, MAFG, SIGLEC15, RIPK1, JAG2, MICAL1, PER3, MAP1LC3B, ATG4A, SH3GLB2, ITPKC, HECA, ZSCAN16, BTN2A1, NRIP3, GSTT2B, CCP110, GSTM3,
FBN2, TRIM22, SUN2, TSEN34, NADSYN1, FAT2, CARD8, STAT3, LIN37, IER2, HLA-C, NME3, SGSH, PTGES, TOR4A, KAT2B, YBX3, EIF4A2, CABYR, UBTD1, H2AC6, TRIM39-RPP21, RALB, DRAM1, SKIC2,
FBXO3, BEX4, RND3, CERS4, TSPO, HSD17B10, SFXN3, ADPGK, BMP1, GPR153, ANGPTL2, CEMIP2, ELMO2, SLC20A1, LOC114841035, MED9, ZNF140, ZFTRAF1, CIRSR, RIOK3, IP6K2, OXSR1, APMAP, BAX, CDC50A,
CBX7, SYNGR3, DYRK3, KEAP1, TRIM62, HHAT, TUBG2, AIRIM, RAB38, AVPI1, PSMB4, GYS1, CSAD, ATP6V1F, ZNF276, SLC39A1, BGLAP, TMEM134, KRT5, ARHGAP22, PSTPIP1, AMZ2, CLDN4, PSMB8, CDC37L1,
TSC1, DTD1, AAGAB, CHMP1B, TNNI2, TDG, VDR, MMP14, NPL, BCL10, CLEC16A, NOTCH1, ZNF226, CA8, KIZ, FBXL12, KDM5C, TUFT1, PLD3, EMC7, TP53I3, TMEM9B, CYBC1, CHIT1, FRS2,
GADD45A, FPGS, PHLDA2, MAPK12, CHMP5, CHPF2, SOWAHC, CDK9, ATP6AP1, CYP4F11, HLA-B, ARPC3, DUSP6, PLEC, RCBTB1, ZNF324, EHF, TNFSF9, H2BC21, ECM1, HCFC2, YRDC, SEMA4A, SLC7A5, ZNF562,
HSPBAP1, SERPINH1, HSD11B1, CXCL11, PINK1, SPEG, PSMB7, EMC6, ACBD3, ACADVL, ATOSB, NUP58, SMUG1, ISCU, YTHDF1, ZNF45, NTAN1, AKIP1, GM2A, BRD2, RAB5IF, MTRF1, SMAD3, GCC2, MORC3,
LY6G6F-LY6G6D, UBE2H, ACP2, BECN1, YPEL5, THBS3, INPP5E, UPK3B, CCNL2, C1QL1, RAC2, EML2, TRNAU1AP, LIMK2, GAA, NINL, FKBPL, AEN, RIN2, CNNM4, LRPAP1, CCL5, CHRNB1, CAPN10, ISL1,
NINJ1, CTSL, TAF12, ACTA2, LRRC47, SLC1A6, HABP4, ALCAM, PIP5K1A, ELL3, COQ6, IQSEC2, VPS4B, HOOK3, IRF1, MACROH2A1, FAM50A, DRAP1, MTHFD2, CLBA1, GATA2, CYB5R1, PRDM4, PSMB9, AP1G2,
RNF208, FXR2, IFNG, POLR2H, GLRX2, CORO2A, ATF3, TRIM38, CYTH4, ZNF281, PMP22, OFD1, BCAS4, PHF2, PORCN, ZBTB17, MMP12, BCL2L2, KCTD9, NKX2-5, PLCH2, GRIN2C, PSMD5, NFKBIL1

Decreased expression (553):
PLIN2, APOH, ALDH1A1, APOA2, IL17RB, MCM3, NFIL3, PROM1, PYCR1, RPS4Y1, MPC2, HADH, ELOVL6, RNASE4, FYN, CEBPZ, MCM6, TNFRSF21, XYLT1, RPS6KA3, MCM5, ARL2, AKR7A2, HMGA2, MYBL2,
FLT3, AURKB, RSU1, GINS2, PLK1, EHHADH, DMAC2L, RNF130, CCDC170, TF, HSD17B11, FAM117A, ITIH2, CCNA2, RBM3, NSMCE4A, MTREX, GIPC2, CZIB, KIF15, TSPAN7, CTNNAL1, LSM6, SEC31A, STMN1,
CYB5B, FBF1, MCM10, PHOSPHO2-KLHL23, SMARCB1, PUF60, ADRA2C, GAS2, GATM, DNAJC15, TARBP1, HMGCS1, DCK, MYLK, PHACTR2, FZD4, PFAS, RGS7, DPYSL2, DAZAP1, PCBD1, TASP1, HMGCR, RBMX, ERO1A,
PHKB, PECR, ECHDC1, AHSG, TTC27, KIF4A, C4BPA, APOM, SPC25, SEPHS1, TCF12, FBXO5, A1CF, SNRPA, PLK4, ZNF587B, NPR2, STIL, ATF6, CDK4, CDK7, MAN1A1, CDC45, HNRNPDL, RGN,
PPARG, MNAT1, NCK2, SIAH1, BRCA1, MSH2, KIF18B, NFKB1, KDELR2, RHOBTB1, DHRS3, APBB2, HACL2, CD320, PPIH, PSRC1, BIRC5, ANG, RABL3, WDR18, AP3B1, ASCC1, BLOC1S1, RNF144A, TTK,
ADNP2, MYC, NASP, GPER1, B4GALT6, LRRC40, CDT1, GTF3C2, NEIL3, INTS9, FABP7, TIMM13, ANAPC1, NUP93, DHFR, TRIM24, NLRP4, PCOLCE2, EPS15, TBC1D5, GPHN, CHAF1A, FBLN5, ERI3, VRK1,
MTHFD1, CLOCK, ALDH8A1, SKA1, ANAPC15, CNOT1, PTBP1, MCM7, EDNRB, DERA, LRRC59, MAP3K1, CREB3L2, KAT5, CD7, USP1, KIF14, CDH11, ELP4, ASB13, EZH2, IFT52, CDC20, CETN3, DDX39A,
SMYD3, QPRT, ITIH3, DUT, HSD3B1, WBP11, ARHGAP11A, SF3A2, RUVBL2, PXMP2, KIF11, SERPINA5, UGP2, TTC28, UBA2, DHX35, IFNAR2, SLC2A2, MIS18BP1, KPNA2, ANKRD28, MRPL3, FAM171A1, PGM1, COX16,
FIRRM, NANOG, PGLS, UBAP2, LEPROTL1, HS2ST1, NME4, ANO10, TRDMT1, GPN1, INPP5A, SLC25A13, AMBP, EML4, FDFT1, GLDC, NBAS, HPRT1, POLE2, LANCL2, ADRA2A, PCBP1, GINS1, THOC7, NUDT21,
IMPA2, AIFM1, DOCK2, KHDRBS3, LBR, AXIN1, AP5S1, CCT6A, DET1, POLA1, LAMA2, TRMT5, H2AZ1, CALB1, NAE1, MKI67, NECTIN3, LIME1, ITFG1, ANK2, MYO5C, TRH, CBX5, PDZK1, SRSF2,
GLRX5, PTPRK, SINHCAF, EBAG9, PPIP5K2, TRMT61B, SCGN, NCAPH, H2AZ2, USP39, UBAP2L, COPZ1, PHYH, MGLL, VASH2, MCM4, CD36, MAOB, CADPS2, GNB1, MCMBP, VSNL1, AVEN, CTCF, NREP,
POLD2, DDX10, SNRPA1, TYRO3, GJB1, RNF103-CHMP3, CCNB2, GCSH, GMPS, AKAP12, ITGB5, KCTD11, AGMAT, PRMT7, SELENBP1, RRP15, EHBP1, ZNF286A, HSPB2, DLGAP5, MBNL3, LIMS2, ASXL2, COL5A3, DCAF6,
PAICS, HEY2, CPB2, TMEM97, ILK, SORL1, PLCB1, CDCA3, SALL1, HNRNPD, OSGIN2, IL23A, PROS1, POLE, ASL, APBB1IP, ZMYM4, CEBPA, PITPNC1, SLC30A10, EIF2B3, TBXAS1, CER1, SNTB1, CTPS2,
SAE1, GUF1, PRDX4, SERPINA10, ACSS3, NDUFS4, LRRC17, NDUFB6, GALK2, HNRNPA3, FGL1, DPPA4, NUP54, TM4SF5, RAP1GDS1, NCOA3, PAPSS2, SNX5, TAF1, ASGR1, KHK, CPZ, SLC17A3, SUV39H1, BBOX1,
WRN, PRC1, ASRGL1, CENPB, FOXN2, FGFR4, GFUS, SPAG5, IGFBP1, IGF2BP2, GSTCD, SRSF3, EMID1, PKIG, LGR4, NCALD, MAP4K4, FBL, SRBD1, CD2AP, CLIC4, CAMKMT, GPC3, ATAD5, FGA,
PGM3, PAXIP1, AGXT, AACS, ART4, BMP6, KAT8, BCLAF1, EIF3K, ZFP69B, DNAAF2, PIK3R4, PEAK1, MAP3K4, ZHX2, PDSS2, PPA2, CDH2, CHL1, PAH, MSH6, ARAF, DDX46, MFAP5, FOCAD,
SERPIND1, PLPP1, EXOSC9, DBNDD1, HAVCR1, BABAM2, SLC47A1, HEATR1, FGB, LAMP5, ATP8A2, CIAPIN1, CHEK1, SLCO5A1, EIF4EBP1, NPTX1, CD207, HNRNPAB, BHMT2, SELE, CA9, TMA16, RMDN1, CALM2, ROCK2,
GRB10, CFI, DDC, HCFC1, CPNE2, AKR7A3, RMND1, CFAP20, GOLPH3, UBE2L3, TRAPPC9, PRSS2, HNRNPR, CGREF1, HMGB2, CD99, NDUFV1, SF3B5, BEX2, KRT1, DHX29, FXYD2, TOPBP1, MTMR2, MFNG,
SYNCRIP, SYNE2, SULT2A1, UGT2B28, ORC3, MAP4, SOAT2, MRPS27, ASPSCR1, SMARCE1, ETFB, CYREN, DENND10, MIS18A, DPP4, METTL9, PDE8A, GSTM5, SLC43A1, PDE3B, FARP1, FXYD7, COL9A3, PNPLA3, TFF1,
LSM14A, KIF2C, PMP2, HBG1, APOA1, ADH6, SLC11A2, CSE1L, MRPL23, ZIC3, LRPPRC, ZSCAN5A, RAB8B, SERINC5, RBP1, HNRNPA2B1, POLR2I, AGAP1, SHCBP1, CCDC7, CDC25B, ABCB7, PRIM1, STAP2, BCKDHB,
HAS2, VIL1, MPC1, CNNM2, ABCE1, OSBPL9, PTPN12, VCAM1, HSPA12A, STIM1, ITIH5, PCBP2, PSME3IP1, CDKN1B, BBOF1, SQLE, ERN2, YJU2, GALP, NUS1, NUP205, SRFBP1, MDN1, CP, ABCC6,
NUBPL, UGT2A3, ATP1A3, TPK1, FAM184A, KIF1B, PCP4, KDELR3, PMM2, GLYAT, SERPINC1, TCP1, SRP72, PDF, TRMT11, FABP1, FGG, RAPGEF1, LARS1, PIP5K1B, ZNF280B, PINLYP, CLDN10, CYB5A, SELENOF,
TRAT1, RBM14-RBM4, QARS1
